Gene list: Ets1 Confers Context-Dependent Notch GSE138659 3
Species: Homo sapiens
Database: Enrichr library RNAseq Automatic GEO Signatures Human
Study: GSE138659
Set type: genes differentially expressed between conditions of a GEO RNA-seq study

Up-regulated or higher (250):
ABCA7, ABHD2, ACAP1, ACAT2, AKNA, ALDH1A2, ANLN, APOBEC3B, ARHGAP33, ARID5B, ARL4C, ARL6IP1, ARPP21, ATP11B, ATP2A3, ATP2B4, ATP6AP2, B2M, BCR, BIN2, C16orf54, C21orf58, CABLES2, CAPG, CARHSP1,
CASTOR1, CASTOR3P, CBX5, CCDC88B, CCM2, CCNG2, CD226, CD38, CD44, CD52, CD53, CD84, CD96, CDK19, CDK2AP2, CDKN1B, CDKN2C, CDKN2D, CELF2, CHI3L2, CIT, CKAP2L, CLSTN3, CRIP1, CSF1,
CSRNP2, CTDSP2, CTSD, CXCR3, CYFIP2, CYTH4, DCTN3, DENND1B, DGKA, DOCK10, DPYSL2, E2F2, EBP, EDEM1, ELOVL5, EMP3, ETS1, EVI2B, FADS1, FADS2, FAM111A, FAM117A, FAT1, FHIP2A, FMNL1,
FMNL3, FNBP1, FZD6, GATA3, GM2A, GMFG, GNAI2, GNAQ, GNG2, GPSM3, GRAP2, GSE1, GTF2A1, GTF2IP4, H2AZ2, H3-3A, HCST, HDAC5, HDAC7, HHIP, HLA-A, HLA-E, HMGB2, HMGCR, HMGCS1,
HMMR, HP1BP3, ID2, IDI1, IKZF1, IKZF2, IL16, IL17RA, IL2RG, INSIG1, INTS6L, IQGAP2, ITGAL, ITGB1, ITM2A, JAK1, JAK3, KCNAB2, KCTD7, KNL1, LAIR1, LAPTM5, LASP1, LAT, LBR,
LCP2, LDLR, LEF1, LGALS1, LINC03040, LMBRD2, LMO4, LPXN, LRP10, LRP12, LSS, MICAL1, MME, MSMO1, MSN, MVD, MVK, MXD3, MXD4, MYL6, MYO18B, MYO1F, MYO1G, NBR1, NCAPD2,
NDRG1, NEK7, NEU1, NFATC3, NLRC3, NRBP1, NUSAP1, OSBPL5, PAIP2, PALM2AKAP2, PBXIP1, PDE7A, PELI2, PHF19, PIMREG, PJA2, PLP2, PNPLA8, PPP1R18, PRC1, PTK2B, PTK7, PTPN7, PTPRC, PXDN,
QPRT, RAB37, RAB5B, RAB8B, RAC2, RACGAP1, RAP1GAP, RASAL3, RASGRP1, RASSF2, RBL2, RBM38, RCSD1, RGS9, RHEX, RHOH, RIPOR2, RUNX1, SAMSN1, SATB1, SCD, SELL, SELPLG, SEMA4A, SEPTIN1,
SH2D1A, SH3BGRL3, SIGIRR, SLA2, SLAMF6, SLC14A1, SLC35E2B, SLC7A3, SLFN5, SMIM24, SMPD1, SOS2, SOSTDC1, SPN, SQLE, SREBF2, SRPK2, SSBP2, ST8SIA4, STARD5, STIM1, STING1, STMN1, SUN2, SV2A,
TAF9B, TBC1D10A, TBC1D10C, TBC1D8B, TESPA1, TFDP2, TMEM164, TMEM59, TMSB4X, TOP2A, TOX, TPM4, TSPAN13, TSPAN7, TUBA1A, UBA7, UBASH3A, USF1, USP20, WDFY1, WFS1, WSB2, YPEL5, ZMIZ1, ZNF521

Down-regulated or lower (250):
ABCB10, ABCE1, ABCF2, ACTL8, AEN, AGRN, AIMP2, AK2, ALDH18A1, ANKRD13B, ANXA1, ASS1, ATF4, ATIC, BAIAP2, BCAT1, BOP1, C1QBP, CACNA2D2, CAMKK1, CARM1, CARNMT1, CHORDC1, CLUH, CMSS1,
COA7, CRLS1, CUL4A, CYCS, DCUN1D5, DDN, DDX10, DDX21, DDX31, DDX56, DFFA, DHX33, DHX37, DKC1, DNAAF3, DNAJB1, DNAJC11, DNAJC2, DPH2, DTX1, EBNA1BP2, EEF2KMT, EFTUD2, EIF3B, EIF3J,
EIF4A1, EIF4G1, EIF5A, ENO1, EPOP, EPRS1, FABP5, FAM107B, FAM216A, FBL, FKBP11, FKBP4, GAR1, GARS1, GART, GCSH, GEMIN5, GIMAP4, GIMAP5, GNL2, GNL3, GNPNAT1, GOT2, GPATCH4, GPI,
GRB10, GRPEL1, GSPT1, GTPBP4, GXYLT2, HEATR1, HES4, HK2, HSP90AA1, HSP90AB1, HSPA1B, HSPA9, HSPD1, IARS1, ID1, IFRD2, IMP4, IMPDH1, IMPDH2, INTS13, IPO4, IPO5, KARS1, KAT2A, LARS1,
LCT, LDHA, LONP1, LRPPRC, LYAR, LZTFL1, MARS1, MARS2, METTL8, MRM1, MRPS2, MRTO4, MTHFD1L, MTHFD2, MTIF2, MTSS2, MYBBP1A, MYC, MYO7B, NAA15, NAA25, NARS1, NAT10, NIFK, NIP7,
NLN, NME1, NOB1, NOC2L, NOL6, NOLC1, NOP14, NOP16, NOP2, NOP56, NOP58, NOTCH3, NPM1, NPM3, NSUN2, NUCLEOLIN, NUDC, NUDT19, NUFIP1, ODC1, PA2G4, PABPC1, PAICS, PAK1IP1, PALS2,
PDCD11, PES1, PFAS, PFKM, PGAM5, PHKA1, PM20D2, PNPT1, POLR1A, POLR1B, POLR1C, POLR1G, POLR3G, POP1, PPA1, PPAN, PPARGC1B, PPAT, PPID, PPIF, PPRC1, PRKCA, PRMT5, PRR5, PSAT1,
PTP4A2, PUS1, PUS7, PYCR1, RAG1, RASAL1, RBM28, RPF2, RPL14, RPL7L1, RPS23, RRP1, RRP12, RRP1B, RRP9, RSAD1, RSL1D1, RUNX3, RUVBL1, RXRA, SCARB1, SERBP1, SERPINB2, SESN2, SFXN4,
SH3TC1, SHMT2, SHQ1, SINHCAF, SLC16A1, SLC25A32, SLC29A1, SLC38A5, SLC39A14, SLC5A6, SLC7A1, SLC7A11, SLC7A5, SORD, SRM, SRPK1, SUPV3L1, TAF4B, TCOF1, TENT5C, TNFRSF8, TOMM40, TPCN1, TRAP1, TRMT1,
TSR1, TTLL12, TUFM, TWNK, TXLNG, TXNDC5, URB1, URB2, USP36, UTP20, UTP4, VDAC1, VEGFA, WDR12, WDR3, WDR43, WDR74, WDR75, WDR77, WNT10B, XPO5, XPOT, YARS1, YBX1, YBX3
